Organism: Rattus norvegicus
Source: Enrichr library SysMyo Muscle Gene Sets
Set type: genes differentially expressed in disease samples or models against controls
Resource: http://sys-myo.rhcloud.com/

Up-regulated or higher (80):
Myh11, Sptan1, Chrne, Cd9, Map2, Cnn3, Ak4, Sec31a, Chrna1, Tango2, Mbp, Csrp1, Ndrg4, Myh8, Nr2f1, Lum, Sparc, Eno1, Actg2, Myh2, Gstm2, Cnp, Tagln, Alcam, Ugt1a7c,
Hif1a, Hsd17b12, Akap12, Thy1, Anxa5, Myh13, Gulp1, Egln3, Scd, Mgst1, Col3a1, Scn7a, Ces1d, Col4a5, Chrnd, Sirpa, Ptgfrn, Slc25a5, Tuba1a, Elovl5, Grb14, Pgrmc1, Hsd11b1, Pxmp2, Gadd45a,
Plp1, Decr1, Pitx2, Rcn3, Ckb, Mpz, Hmbs, Prx, Acly, PPAP2BSLC16A6, Igf1, Tf, Bdh1, S100a1, Cidea, Ugt8, Nenf, Marcks, Cyp1b1, Nudt4, Ptn, Fstl1, E9PSV0, Stk39, Atp1b1,
Il33, Postn, Taldo1, Ldhb, Olfm1

Gene set: MGS6 Rat extraocular v leg PMID 12832294
Study: PMID:12832294
